# stachydrine-4469

Organism: Homo sapiens
Source: Harmonizome dataset CMAP Signatures of Differentially Expressed Genes for Small Molecules
Set type: small molecule perturbation
Association: gene-small molecule associations by differential expression of gene following small molecule perturbation
Measurement: gene expression by microarray

Increased expression (98):
- ACAP1 (ArfGAP with coiled-coil, ankyrin repeat and PH domains 1)
- ADAMTS13 (ADAM metallopeptidase with thrombospondin type 1 motif 13)
- ALOX12 (arachidonate 12-lipoxygenase, 12S type)
- AMPD3 (adenosine monophosphate deaminase 3)
- ARHGAP4 (Rho GTPase activating protein 4)
- ARNT2 (aryl hydrocarbon receptor nuclear translocator 2)
- ARVCF (ARVCF delta catenin family member)
- BTNL3 (butyrophilin like 3)
- CA5B (carbonic anhydrase 5B)
- CD68 (CD68 molecule)
- CD79B (CD79b molecule)
- CEACAM3 (CEA cell adhesion molecule 3)
- CHN2 (chimerin 2)
- CLCA1 (chloride channel accessory 1)
- CLCA2 (chloride channel accessory 2)
- CRHR2 (corticotropin releasing hormone receptor 2)
- CTNS (cystinosin, lysosomal cystine transporter)
- DCHS2 (dachsous cadherin-related 2)
- DMP1 (dentin matrix acidic phosphoprotein 1)
- DNAI4 (dynein axonemal intermediate chain 4)
- DRC3 (dynein regulatory complex subunit 3)
- ECE1 (endothelin converting enzyme 1)
- EDNRA (endothelin receptor type A)
- EPS15L1 (epidermal growth factor receptor pathway substrate 15 like 1)
- EPS8L3 (EPS8 signaling adaptor L3)
- ERG (ETS transcription factor ERG)
- ETS1 (ETS proto-oncogene 1, transcription factor)
- FBXL18 (F-box and leucine rich repeat protein 18)
- FGF18 (fibroblast growth factor 18)
- FGF6 (fibroblast growth factor 6)
- FLI1 (Fli-1 proto-oncogene, ETS transcription factor)
- FLT1 (fms related receptor tyrosine kinase 1)
- GNB3 (G protein subunit beta 3)
- GNL3LP1 (G protein nucleolar 3 like pseudogene 1)
- GVINP1 (GTPase, very large interferon inducible pseudogene 1)
- HMHB1 (histocompatibility minor HB-1)
- HOXD11 (homeobox D11)
- HS3ST1 (heparan sulfate-glucosamine 3-sulfotransferase 1)
- IGHM (immunoglobulin heavy constant mu)
- IL16 (interleukin 16)
- IL36RN (interleukin 36 receptor antagonist)
- IL6R (interleukin 6 receptor)
- ITGA7 (integrin subunit alpha 7)
- KCNIP1 (potassium voltage-gated channel interacting protein 1)
- KCTD14 (potassium channel tetramerization domain containing 14)
- KIAA0319 (KIAA0319)
- KIAA0509
- LEFTY1 (left-right determination factor 1)
- LINC00312 (long independently transcribed non-coding RNA 312)
- LRCH4 (leucine rich repeats and calponin homology domain containing 4)
- LTC4S (leukotriene C4 synthase)
- MAK (male germ cell associated kinase)
- MDM2 (MDM2 proto-oncogene)
- MIR9-1HG (MIR9-1 host gene)
- NRP2 (neuropilin 2)
- NUDCD3 (NudC domain containing 3)
- OLFML2B (olfactomedin like 2B)
- OPRM1 (opioid receptor mu 1)
- OR3A3 (olfactory receptor family 3 subfamily A member 3)
- PAK5 (p21 (RAC1) activated kinase 5)
- PDPR (pyruvate dehydrogenase phosphatase regulatory subunit)
- PFKFB4 (6-phosphofructo-2-kinase/fructose-2,6-biphosphatase 4)
- PHOX2B (paired like homeobox 2B)
- PIM2 (Pim-2 proto-oncogene, serine/threonine kinase)
- PMCH (pro-melanin concentrating hormone)
- PMS2P3 (PMS1 homolog 2, mismatch repair system component pseudogene 3)
- POLDIP3 (DNA polymerase delta interacting protein 3)
- PRDM1 (PR/SET domain 1)
- PRDX2 (peroxiredoxin 2)
- PRMT8 (protein arginine methyltransferase 8)
- PRPH2 (peripherin 2)
- PRR5L (proline rich 5 like)
- PRUNE2 (prune homolog 2 with BCH domain)
- PTGER3 (prostaglandin E receptor 3)
- PTPRN2 (protein tyrosine phosphatase receptor type N2)
- RANBP3 (RAN binding protein 3)
- RBM48 (RNA binding motif protein 48)
- REEP2 (receptor accessory protein 2)
- REM1 (RRAD and GEM like GTPase 1)
- RGS3 (regulator of G protein signaling 3)
- RIMS2 (regulating synaptic membrane exocytosis 2)
- RUNX1 (RUNX family transcription factor 1)
- SLC16A3 (solute carrier family 16 member 3)
- SLC2A5 (solute carrier family 2 member 5)
- SORT1 (sortilin 1)
- SPATA6 (spermatogenesis associated 6)
- SRRT (serrate, RNA effector molecule)
- STAB1 (stabilin 1)
- SYCP2 (synaptonemal complex protein 2)
- TEF (TEF transcription factor, PAR bZIP family member)
- TIMP3 (TIMP metallopeptidase inhibitor 3)
- USP29 (ubiquitin specific peptidase 29)
- VIPR2 (vasoactive intestinal peptide receptor 2)
- VPS9D1 (VPS9 domain containing 1)
- YIPF4 (Yip1 domain family member 4)
- ZHX3 (zinc fingers and homeoboxes 3)
- ZNF528 (zinc finger protein 528)
- ZNF747 (zinc finger protein 747)

Decreased expression (97):
SIX1 CEP295 ZBTB39 PLXNB3 B3GNT4 NPY1R HSD17B8 CNNM1 ZNF76 HOOK1 EGF ABHD18 ZNF112 GUSBP3 ACVR2B ZNF606 H1-3 USB1 TTLL7 TOPORS PDE12 DNAJB14 TUBA3C SNHG3 MVP
TH L2HGDH ASB7 SCD5 PLXNA3 CNTNAP3B ZNF350 MACF1 KDM4D CARD8 PLD3 SELL NME5 COLGALT2 ZNF721 MTMR6 SLC20A2 IRAK4 ATP8B1 SLC9A7 ULK1 ZNF573 CLSPN DCAF13 GABBR1
MGC12488 SREBF1 PLD2 KPNA5 CCDC9 CHAC1 MAP3K20 CALCOCO1 FBXO46 HMOX1 LIN37 SAMD9 IL17RB LRRC37A3 ABCA3 SPAG16 ZFHX3 GRAMD4 RPGR TRMU H1-4 HLX RAB33B ZC3H12A SCAI
DIP2A COBL MFSD11 POM121 ZNF286A RAB5B ATP13A2 FBXW12 TSC22D4 SOX12 EDIL3 ERN2 CPAP ABCA7 TRAF6 BICC1 ELP6 APOLD1 GPATCH3 AK5 NEDD4 MX1
